# CPC012 MCF7 24H-BRD-K87909389-10.0

Organism: Homo sapiens
Source: Enrichr library LINCS L1000 Chem Pert
Set type: genes differentially expressed after treatment with a drug or compound
Resource: https://clue.io/

Up-regulated or higher (111):
ABCC6 ACSBG1 AGER AKAP17A AKTIP ALDH1A2 AP2S1 APOA1 APOOL ARHGAP19 ARHGAP22 ASAP2 ASS1 ATP2B1 ATP6V0A1 ATP6V0C BAHCC1 BBIP1 BCL6 CAMK2B CAPN10 CCL17 CHD5 CHD8 CLCNKB
CLOCK COPE COPZ1 COX7C CPA1 CPA2 DDX28 DDX31 DLEC1 DLGAP1 DNPH1 DOCK9 DPT DTX2 EID1 EPS15 EPS8L2 ERG ESR1 GPRASP3 GRID2 GTF2H2B H2AX HAB1 HAX1
HBB HNRNPA3 HSPG2 HTR2C HTR3A HUS1 ID4 IDH3A IDH3G IFNW1 IGF2R IGFALS IL22RA1 ITCH KCNJ3 KRIT1 KRT5 LAMP2 LDLRAP1 LIMCH1 MAPRE3 MPP3 MTCL1 MVB12B MYCBP
NEU2 NOX4 NPR2 NPR3 NR4A2 NRP1 NTRK3 NUDT2 P2RY14 P2RY2 PKP3 PLGRKT PNOC PPFIBP2 PPIA PPP2R5D PRAMEF11 PRDM4 PRDM5 PRDM9 PRPF18 PTMA QTGAL RABL6 RBCK1
RPS16 RTN3 SEC61B SEC63 SPACA9 TAF1D TBC1D1 TBXA2R TCF12 TM4SF1 ZFAND5

Down-regulated or lower (171):
EGFR CAPNS1 ACAT1 FGF20 CD4 JMJD6 ICAM3 ADAM10 FUBP1 TIMP2 RAB3GAP1 ARRB2 ESRRA CCHCR1 TASOR2 ABO CBFB DPYD ACO2 CSN3 PVRIG TMEM97 FOXN1 CAPRIN1 MNAT1
KAT6A BBS4 TMCO1 IDH2 ADGRG3 CDK9 SGCB AGK SPAG7 CD3G CFAP410 USP14 DNALI1 FKBP4 CA12 METRN ESS2 ACTL7A HAND2 CASP3 IQGAP1 HROB EXOC3 PCBD1 ZNF586
DUS1L ATP2C1 ASIC3 GPR161 ABLIM1 ASB1 DSP CENPC FOXC2 ATP8B4 CD84 BSPRY ASXL2 ADCY10 FGF6 APBB2 CRYZ PSMC6 DVL3 DNASE1L1 GRB10 ANKRD36BP2 ARAP2 HLTF DNAJA3
CALCRL HFE DAXX CFLAR CYLD ARID5B TSR3 BAD DNAH17 PAK6 CNTN2 ARHGAP32 DBP CSRP3 HLF PSMD2 HEBP1 HIKESHI CNTLN ASMT CD180 MAP2K5 DNAJC4 DECR1 CLK4
CTSD GNPDA1 CEP112 AIPL1 CHD3 ARHGAP25 KLHL21 ARIH2 DEGS1 FBXO11 SKIC2 NNT CCNT2 ATP6V1D MYL9 FTCD ZNF862 ARHGAP28 FGFR2 PARP1 LHX1 COPB2 IGL DHRS2 ELK4
CHIC2 GZMH B3GNT1 BNC2 DIAPH1 BTC EDA CLCN7 EEF1D CNTN5 SMNDC1 CAT LRP10 ABCF1 ANKRD55 TCEA2 EDNRB NUP93 EML3 HADH RFC2 KIF14 FBRS ARHGEF12 CARMIL1
ARG2 HHEX BCAT2 EIF4A1 HEG1 ADCK2 BASP1 GTF3C2 GGCX CNOT4 BABAM2 ALDOC CTNND1 STAT5B COL8A1 ELF5 SORBS3 PHGDH TRAPPC6A SLC25A14 OXA1L
